Set: BD-38-GC64_0.01uM
Species: Homo sapiens
Database: Harmonizome dataset NIBR DRUG-seq U2OS MoA Box Gene Expression Profiles
Description: Dose=0.01uM, Fingolimod phosphate, Lysophospholipid edg3 (S1P3) Receptor Agonists;Lysophospholipid edg1 (S1P1) Receptor Agonists;Lysophospholipid edg6 (S1P4) Receptor Agonists;Lysophospholipid edg8 (S1P5) Receptor Agonists targeting S1PR1, S1PR3, S1PR4, S1PR5 (Novartis, 9908268)
Link: https://pubchem.ncbi.nlm.nih.gov/compound/9908268
Set type: drug perturbation
Association: gene-drug perturbation associations by differential expression of gene following drug perturbation
Measurement: gene expression by RNA-seq

Increased expression (12):
RPL35, RPLP2, RPA3, SLC16A6, FAU, UBA52, PSMB3, TUBB4B, CDC20, SKP1, MYL12B, EIF3K

Decreased expression (7):
- MCAM (melanoma cell adhesion molecule)
- L1CAM (L1 cell adhesion molecule)
- MYPOP (Myb related transcription factor, partner of profilin)
- LAMB3 (laminin subunit beta 3)
- MED10 (mediator complex subunit 10)
- HNRNPA2B1 (heterogeneous nuclear ribonucleoprotein A2/B1)
- COL16A1 (collagen type XVI alpha 1 chain)
